# CPC006 HT115 6H-BRD-K41859756-10.0

Organism: Homo sapiens
Source: Enrichr library LINCS L1000 Chem Pert
Set type: genes differentially expressed after treatment with a drug or compound
Resource: https://clue.io/

Up-regulated or higher (127):
- LDLRAP1 (low density lipoprotein receptor adaptor protein 1)
- PPP2R5D (protein phosphatase 2 regulatory subunit B'delta)
- PGAM1 (phosphoglycerate mutase 1)
- ATP11B (ATPase phospholipid transporting 11B (putative))
- FOXM1 (forkhead box M1)
- CD80 (CD80 molecule)
- GNL3L (G protein nucleolar 3 like)
- KARS1 (lysyl-tRNA synthetase 1)
- SOS2 (SOS Ras/Rho guanine nucleotide exchange factor 2)
- SOX11 (SRY-box transcription factor 11)
- MEAK7 (MTOR associated protein MEAK7)
- CBLB (Cbl proto-oncogene B)
- CLOCK (clock circadian regulator)
- PLS1 (plastin 1)
- ATP2A3 (ATPase sarcoplasmic/endoplasmic reticulum Ca2+ transporting 3)
- CEP104 (centrosomal protein 104)
- GCAT (glycine C-acetyltransferase)
- TAPBPL (TAP binding protein like)
- CTSE (cathepsin E)
- C5 (complement C5)
- PIP4K2A (phosphatidylinositol-5-phosphate 4-kinase type 2 alpha)
- NPL (N-acetylneuraminate pyruvate lyase)
- PKP3 (plakophilin 3)
- MNAT1 (MNAT1 component of CDK activating kinase)
- ATN1 (atrophin 1)
- ADH5 (alcohol dehydrogenase 5 (class III), chi polypeptide)
- GNRHR (gonadotropin releasing hormone receptor)
- IL22RA1 (interleukin 22 receptor subunit alpha 1)
- PKLR (pyruvate kinase L/R)
- TCF7 (transcription factor 7)
- NPEPL1 (aminopeptidase like 1)
- FUBP1 (far upstream element binding protein 1)
- ITGA4 (integrin subunit alpha 4)
- KCNK5 (potassium two pore domain channel subfamily K member 5)
- BBC3 (BCL2 binding component 3)
- GRID2 (glutamate ionotropic receptor delta type subunit 2)
- PPP1R14B (protein phosphatase 1 regulatory inhibitor subunit 14B)
- KDM4A (lysine demethylase 4A)
- ZNF586 (zinc finger protein 586)
- CCND1 (cyclin D1)
- CLN8 (CLN8 transmembrane ER and ERGIC protein)
- TLE6 (TLE family member 6, subcortical maternal complex member)
- PPIA (peptidylprolyl isomerase A)
- CCL25 (C-C motif chemokine ligand 25)
- STAT1 (signal transducer and activator of transcription 1)
- MCOLN1 (mucolipin TRP cation channel 1)
- RPS6KB1 (ribosomal protein S6 kinase B1)
- AQP8 (aquaporin 8)
- RPA1 (replication protein A1)
- DDR2 (discoidin domain receptor tyrosine kinase 2)
- ARHGAP19 (Rho GTPase activating protein 19)
- BLOC1S1 (biogenesis of lysosomal organelles complex 1 subunit 1)
- CPD (carboxypeptidase D)
- RPA2 (replication protein A2)
- NPRL3 (NPR3 like, GATOR1 complex subunit)
- RREB1 (ras responsive element binding protein 1)
- DICER1 (dicer 1, ribonuclease III)
- PPFIBP2 (PPFIB scaffold protein 2)
- SLC25A13 (solute carrier family 25 member 13)
- NRXN2 (neurexin 2)
- WSB2 (WD repeat and SOCS box containing 2)
- CCDC144A (coiled-coil domain containing 144A)
- PLCE1 (phospholipase C epsilon 1)
- SLC27A3 (solute carrier family 27 member 3)
- APOF (apolipoprotein F)
- JMJD7 (jumonji domain containing 7)
- ZNF335 (zinc finger protein 335)
- GABRB3 (gamma-aminobutyric acid type A receptor subunit beta3)
- CLEC4A (C-type lectin domain family 4 member A)
- PRKAG2 (protein kinase AMP-activated non-catalytic subunit gamma 2)
- PHGDH (phosphoglycerate dehydrogenase)
- INF2 (inverted formin 2)
- COQ8A (coenzyme Q8A)
- PPP2R5A (protein phosphatase 2 regulatory subunit B'alpha)
- ARHGAP22 (Rho GTPase activating protein 22)
- REEP4 (receptor accessory protein 4)
- RELB (RELB proto-oncogene, NF-kB subunit)
- MELK (maternal embryonic leucine zipper kinase)
- EPN2 (epsin 2)
- POU3F2 (POU class 3 homeobox 2)
- ASRGL1 (asparaginase and isoaspartyl peptidase 1)
- CYP2W1 (cytochrome P450 family 2 subfamily W member 1)
- AFF1 (ALF transcription elongation factor 1)
- DMWD (DM1 locus, WD repeat containing)
- ANGEL2 (angel homolog 2)
- MSX1 (msh homeobox 1)
- ASMT (acetylserotonin O-methyltransferase)
- IGHM (immunoglobulin heavy constant mu)
- COCH (cochlin)
- PRPF18 (pre-mRNA processing factor 18)
- PIP (prolactin induced protein)
- EHD1 (EH domain containing 1)
- HESX1 (HESX homeobox 1)
- NRIP3 (nuclear receptor interacting protein 3)
- PATJ (PATJ crumbs cell polarity complex component)
- AAMDC (adipogenesis associated Mth938 domain containing)
- WNT7A (Wnt family member 7A)
- CYP2E1 (cytochrome P450 family 2 subfamily E member 1)
- BICD2 (BICD cargo adaptor 2)
- CDH3 (cadherin 3)
- GOLGA2 (golgin A2)
- DPF2 (double PHD fingers 2)
- SNCA (synuclein alpha)
- IL13RA1 (interleukin 13 receptor subunit alpha 1)
- POU4F2 (POU class 4 homeobox 2)
- TSPAN6 (tetraspanin 6)
- CAPRIN1 (cell cycle associated protein 1)
- AIPL1 (AIP like 1 HSP90 co-chaperone)
- KBTBD11 (kelch repeat and BTB domain containing 11)
- LEPR (leptin receptor)
- CRTC1 (CREB regulated transcription coactivator 1)
- CLDN18 (claudin 18)
- EPOR (erythropoietin receptor)
- AOX1 (aldehyde oxidase 1)
- PTPRA (protein tyrosine phosphatase receptor type A)
- CEP76 (centrosomal protein 76)
- PLPBP (pyridoxal phosphate binding protein)
- MVB12B (multivesicular body subunit 12B)
- IL17RC (interleukin 17 receptor C)
- HUNK (hormonally up-regulated Neu-associated kinase)
- COL4A3 (collagen type IV alpha 3 chain)
- CDHR1 (cadherin related family member 1)
- FGFR4 (fibroblast growth factor receptor 4)
- JUN (Jun proto-oncogene, AP-1 transcription factor subunit)
- TXN (thioredoxin)
- KRT31 (keratin 31)
- FBXO7 (F-box protein 7)

Down-regulated or lower (64):
- ABHD2 (abhydrolase domain containing 2, acylglycerol lipase)
- ACTC1 (actin alpha cardiac muscle 1)
- ADD3 (adducin 3)
- ADI1 (acireductone dioxygenase 1)
- ADSS2 (adenylosuccinate synthase 2)
- AMDHD2 (amidohydrolase domain containing 2)
- ANKRD12 (ankyrin repeat domain 12)
- ANO10 (anoctamin 10)
- AOAH (acyloxyacyl hydrolase)
- AP1M2 (adaptor related protein complex 1 subunit mu 2)
- APOOL (apolipoprotein O like)
- ARID5B (AT-rich interaction domain 5B)
- ARL4C (ARF like GTPase 4C)
- BBIP1 (BBSome interacting protein 1)
- BBX (BBX high mobility group box domain containing)
- BHMT2 (betaine--homocysteine S-methyltransferase 2)
- BTBD3 (BTB domain containing 3)
- BTC (betacellulin)
- BZW1 (basic leucine zipper and W2 domains 1)
- CASKIN2 (CASK interacting protein 2)
- CCDC81 (coiled-coil domain containing 81)
- CCNB1 (cyclin B1)
- CCND3 (cyclin D3)
- CD81 (CD81 molecule)
- CFLAR (CASP8 and FADD like apoptosis regulator)
- CLN3 (CLN3 lysosomal/endosomal transmembrane protein, battenin)
- COA3 (cytochrome c oxidase assembly factor 3)
- CPNE3 (copine 3)
- DHRS2 (dehydrogenase/reductase 2)
- DNAI2 (dynein axonemal intermediate chain 2)
- DNAJC4 (DnaJ heat shock protein family (Hsp40) member C4)
- DUSP7 (dual specificity phosphatase 7)
- DYRK1B (dual specificity tyrosine phosphorylation regulated kinase 1B)
- EED (embryonic ectoderm development)
- EP300 (EP300 lysine acetyltransferase)
- ESS2 (ess-2 spliceosome associated protein)
- EXT1 (exostosin glycosyltransferase 1)
- FOS (Fos proto-oncogene, AP-1 transcription factor subunit)
- FOXG1 (forkhead box G1)
- FRZB (frizzled related protein)
- FTCD (formimidoyltransferase cyclodeaminase)
- GNPAT (glyceronephosphate O-acyltransferase)
- GOLGB1 (golgin B1)
- GP2 (glycoprotein 2)
- HEMK1 (HemK methyltransferase 1, mitochondrial release factors N(5)-glutamine)
- HFE (homeostatic iron regulator)
- HLF (HLF transcription factor, PAR bZIP family member)
- HLTF (helicase like transcription factor)
- IDUA (alpha-L-iduronidase)
- ITGB4 (integrin subunit beta 4)
- KRT5 (keratin 5)
- L1CAM (L1 cell adhesion molecule)
- LAMB4 (laminin subunit beta 4)
- LDAH (lipid droplet associated hydrolase)
- OPLAH (5-oxoprolinase, ATP-hydrolysing)
- PAK6 (p21 (RAC1) activated kinase 6)
- PHKB (phosphorylase kinase regulatory subunit beta)
- RAB5A (RAB5A, member RAS oncogene family)
- RMC1 (regulator of MON1-CCZ1)
- SCRN1 (secernin 1)
- SLC26A1 (solute carrier family 26 member 1)
- TIMM17B (translocase of inner mitochondrial membrane 17B)
- TNFRSF4 (TNF receptor superfamily member 4)
- ZNF839 (zinc finger protein 839)
